Organism: Homo sapiens
Source: Enrichr library MCF7 Perturbations from GEO
Set type: genes differentially expressed in MCF7 cells after a perturbation
Resource: http://www.ncbi.nlm.nih.gov/geo/

Up-regulated or higher (421):
RNF114, MT-CO3, MRPS28, IRX3, CCNC, CHMP2B, VAMP7, QPRT, UQCRFS1, NMD3, SMG8, TPD52L2, LAPTM4B, PPIC, RAD21, PHB2, PSME1, SCOC, EFR3A, USP32P2, RAP2C, EEF1G, RPL8, GNB1, CLIC3,
LDHA, BAG3, ATP5F1B, TMEM167A, RINT1, HACD2, ID3, PRDX6, UQCRB, POC1B, PFDN5, FUBP3, BIRC2, UHRF1, ADIPOR1, LOC100506847, SLC25A24, CUTA, SEMA4C, CRYZ, NEDD8, CD24, PRELID1, GMFB, B3GALNT1,
SNRPB2, TMBIM6, PPP4C, ZMPSTE24, LAMTOR5, EEF1D, MZT2A, FMR1, SLC25A6, RHOBTB3, H2AC19, RNF11, PEDS1-UBE2V1, SEMA3C, CMBL, SNX6, NECAB1, CLDN7, RPS5, MTHFD2, PPM1D, ARMCX1, CA2, TMEM9, PNMA1,
B2M, SEM1, MZT2B, KGD4, SMIM15, STARD10, METRNL, SH3BGRL3, PRR13, BCAS3, ZNF217, MRPS24, ACTL6A, DCTN4, BOD1, STC1, SMG1P5, NQO1, STRAP, PTP4A2, AMIGO2, CD55, FTH1P5, ANXA4, ETFA,
MORF4L1, NDUFA3, ATP5MC3, MAN1A1, KCTD3, CSRP1, POLR2I, NHERF1, F8A1, NDUFA13, H2BC12, SRSF7, NDUFC1, NAP1L1, ATOX1, PGAM1, ARMCX6, IARS2, RNASEK, COPB1, ATP5ME, EDF1, BLVRB, CEBPB, RPS8,
IFITM2, SLC25A32, MAGED1, HIKESHI, PRDX4, AP2M1, TXN, RPL4, GNG5, C15orf61, DLD, IFITM1, COX6A1, PFN1, ARMCX3, GPI, EPCAM, CYP1B1, LOC728825, TBC1D9, ARPC2, SNX7, TPD52, BTG1, ATP5F1E,
DCXR, TAX1BP3, SEC23B, TMEM14C, MDH2, UQCR11, CYC1, LAP3, SPCS1, EIF4G2, BAMBI, DCAF6, PRMT6, SNHG8, GNB2, GREB1, ZDHHC20, KIAA1191, TMED2, S100A11, WWP1, HMGN3, EEF1B2, ERH, RAP1B,
HLA-DRB1, CCNI, MMADHC, TM9SF2, SSR2, RND3, CD164, UBQLN2, NCOA3, NRAS, ISOC1, AMZ2, GGH, NR2F2, TMED7, SNHG19, ATP6V0D1, SSR1, METTL9, TARS1, MRPL53, H2BC5, SPIN1, SLC25A1, ANXA9,
ARPC1B, RPL19, UBP1, HSPA8, RBX1, APEX1, HSCB, SPPL2A, GSTM3, ARL6IP1, CCNG1, SERINC1, PTP4A1, EBPL, SLC35A1, SMNDC1, DBI, ITM2B, SEC61G, EEF1A2, PARD6B, ZNG1F, PPA1, ACTR3, FUCA2,
AK3, ARPP19, ASS1, ELOC, RPN1, PFDN4, UQCRC1, MEST, ATRAID, STARD7, PSMA6, DCPH1, CLIC1, SLC25A3, JTB, VAMP8, TMX1, SDCBP, GCSHP5, IER3, ROBO1, RPL36, PSAP, FAM220A, COMMD6,
OTUD6B, DYNLT1, DBF4, AIDA, PPP1CA, SEC22B, AHCY, MRPS21, TMEM123, ARF4, TAF7, IMP4, LMBR1, PLK2, ENOPH1, CERS2, IFITM3, ALDOA, HSPA1A, UBE2E3, NOP10, GNAI3, PRDX5, MICU2, DDIT4,
GTF2IP1, RNPEP, KHDRBS1, CYP51A1, C1QBP, LGALS1, BASP1, NOL11, H1-0, EID1, NDUFA1, PLEKHF2, MAPK6, COX5A, SEC11A, ATP5MK, GET1, TBCA, LAMTOR1, EEF2, XPO1, NPY1R, LASP1, AKR1C1, SIAH2,
ALDH9A1, BTBD1, CTSL, LYPLA1, HSPB1, SELENOF, COX5B, OST4, ATXN7L3B, NME4, DPM1, KPNA2, COPS5, STUB1, NDUFA8, CHCHD1, SERP1, ISCA2, SNX3, GAS5, H2BC12L, SSR4, HMCN1, NAA50, MIF,
RNASEH2A, FZD6, GPX4, HLA-C, LOC100129361, UBE2E1, CDIPT, DKK1, AKR1C2, ATP5MJ, TMEM64, ABRACL, UBA2, SULF2, PABPC3, FTH1, KRCC1, RPL21, LXN, ATP6AP1, NDUFB5, TMSB10, CNIH1, NPTN, PSMB3,
RPL36AL, CSNK2B, PRXL2A, PDCL3P4, CAPNS1, SPTSSA, RPS9, ISG15, EEIG2, DDR1, AP1S1, TCEAL1, C12orf75, SAC3D1, GOLPH3, TCEAL4, NDUFB10, COX6B1, GDI2, USP32, CHCHD2, TOB1, COXFA4, GABARAPL2, ATP5PD,
GARS1, EIF3E, DYNLL1, PSMB5, RCN2, RBMX, SMIM26, ZFAS1, NDUFB11, AKR1C3, ID2, TMEM258, RPL29, CDK2AP1, ARL6IP5, RTN4, DSTN, RPS13, NDUFA12, COX7B, ATP5PF, MOB1A, SUCLA2, YWHAZ, PPIB,
H2AJ, PRDX1, KRT8, LUZP6, SOD1, SLC25A43, ADNP, NELFCD, CNBP, EIF3H, XPOT, MRPL36, SEC23A, CYBA, APPBP2, PKIB, PARK7, RAB6C, SRSF11, GNA13, C8orf82

Down-regulated or lower (179):
RPL3, TRMT5, DIABLO, CSDE1, SLC39A6, SLC6A14, TFF1, TOP1, SET, RPS12, SNRPG, TUBA1B, HNRNPA1P10, HMGN2, SETD1B, EIF3D, HILPDA, GGCT, XBP1, RPS18, MCM2, UBE2C, PTMA, MRFAP1, PSMB1,
RPL39, SRSF2, RPL12, RPL13AP6, UBC, RPS26, HNRNPA0, PHF5A, SMIM14, SERF2, SNHG1, TPT1, RPS15A, NCOA4, NPM1, RAN, NBPF14, PCNA, GMNN, DDX47, ATP6V1A, BUB3, DHX15, CCT2, CDK1,
PSMA5, GNL3, RPS21, RPL30, RPL41, CCT6A, HMGN1, EEF1A1, ARPC3, NDUFB3, LAPTM4A, FAU, TPD52L1, HNRNPAB, HSP90AA1, RPS7, DYNLT3, ACTB, HMMR, TUBB4B, RPS27, RPL15, MIR1244-3, RPL18, COX6C,
CCDC47, SBDS, EEF1A1P9, RPS4X, ANP32B, NONO, TCEAL3, SYTL2, NBPF9, MT-ND3, DDX39A, ANAPC11, CFAP20, STT3A, JPT1, NACA, DUSP4, RPL23A, MT-CO1, PRR11, MTHFD1, DKC1, BOLA2, HSP90AB1, RAB31,
KRT18, RPLP0, PTMAP5, CCND1, TUBA1C, TMSB4X, MYO5C, RPS20, SUB1, RPSA, EIF5A, H3-3B, BLOC1S5, CBX1, RPS16, KARS1, ANXA2, GLA, NSA2, RPL24, CDKN3, TALDO1, RPS17, CAV1, RPL32,
PAPSS2, GPRC5A, FEN1, PRC1, MYL12A, GAPDH, TSPAN13, HMGB3, SERPINA3, RPL36A, TPR, RRM2, RPL7A, RPS6, CELSR2, AREG, MT-CO2, RPL34, PCLAF, RPS3A, HNRNPA1, RANBP1, ACTG1, DSP, H3P6,
POLR3K, TUBA1A, KIF20A, RPL37A, MGP, SRP9, RPS2, UFD1, MT2A, AGR2, NUP107, H2AZ1, TOP2A, RPS19, RPS24, MT-ATP6, TUBB, EMP2, CKS2, SLC25A5, H4C3, SNRPF, RPL6, DUS1L, MPHOSPH10,
RPS15, PIH1D1, NOP58, RPS29

Gene set: transfection with siRNA targeting metastasis suppressor MAP2K4 GSE53668 mcf7:249
Study: GSE53668
